# Up-regulated Proteins In The Liver Of 10 Mon HD Q175 Mice Vs Q20 PXD005641

Organism: Homo sapiens
Source: Enrichr library HDSigDB Human 2021
Set type: gene signatures collected for Huntington's disease research
Resource: https://www.hdinhd.org/

Genes (45):
MTHFD1L, ISCU, IGHV1-58, TTN, PTPRB, PRKG1, IGHV1-3, AP4S1, ASGR1, MLH1, IGHV1OR21-1, HSD3B1, WDR33, ONECUT1, PSMA2, MYO1C, IGHV1-38-4, IGHV1OR15-1, BICD2, ITCH, IGHV1-45, IGHV1OR15-9, IGHV1-18, MRPS18C, MEPCE,
TUBA8, H2AC8, IGHV1-69-2, AP5B1, IGHV1-69D, RFC2, SLC25A1, H2AC4, COQ10B, IGHV1-46, IGHV1-8, GYG1, IGHV1-24, FSCN1, MRPL9, PIKFYVE, RASGRP2, IGHV1-69, HSD3B2, IGHV1-2
